Organism: Homo sapiens
Source: Enrichr library LINCS L1000 Chem Pert
Set type: genes differentially expressed after treatment with a drug or compound
Resource: https://clue.io/

Up-regulated or higher (74):
ABCB9, ADA, ADH5, ADRA2A, ADRA2B, ADRB3, ALDH6A1, ANO10, APOBEC3A, APOBEC3B, APOOL, ARFIP1, ARID4B, ATP6V0C, ATP9A, AURKA, B9D2, BBS4, BCAP29, BCL6, BICC1, BMAL1, BTBD2, C11orf71, CAB39,
CACNG4, CACNG5, CCDC144A, CCDC59, CCHCR1, CD33, CDK10, CELF3, CEP72, CGREF1, CNOT8, COPS8, COPZ2, CYTH1, DDX23, DNAJC6, ECEL1, ELAVL4, ERG, ESR1, FOXF1, GM2A, GNG5, GRIN1, HEBP1,
HLF, HLTF, HNRNPH2, IFT81, INHBE, KCNQ2, LAP3, LGI1, LILRB3, NPAS2, NPRL3, PLEKHM1, PLS1, PRCP, PTMA, PTPN22, SIRT3, SLC5A6, TANC2, TBC1D9, TCF12, TM4SF1, TRIM13, ZNF586

Down-regulated or lower (47):
DPF2, ZNF512B, IMPDH1, PTBP2, CARMIL1, HTR5A, CYP3A43, SNHG20, KCNMA1, HLA-DRA, CDC5L, DDR1, FAM149B1, SMC4, ELP4, DTNA, FKBP1A, CDK1, PRR5, ITGB2, CEBPB, AKIRIN2-AS1, GPD2, TBC1D31, SH3BP5,
NR3C1, GYG2, DTX2, ZSCAN2, LYRM1, CLASP2, ENDOU, VAT1, ABCA6, PRPF18, SUB1, TLE6, AKAP13, NQO2, AKR1A1, ABCA5, FRS2, XBP1, CDKN2A, CRYZ, TRMT5, PPP2R5D

Set: CPC020 A549 6H-amoxicillin crystalline-10.0
